# MYBL2 (DataSet_01_148)

Organism: Homo sapiens
Source: KnockTF
Method: differential expression after knockdown or knockout of a transcription factor or cofactor; direction is not given

Most changed genes, in the source's order (500):
MMP12, CCL2, CCL1, STEAP4, MYBL2, MMP9, DCSTAMP, QPCT, ADAMDEC1, SLAMF8, IL7R, FPR2, PLA2G7, IL1RN, TNFAIP3, SNORD107, BIRC3, CD274, GPR84, CD14, CCL22, SGK1, TNFSF15, SERPINA1, CCL3,
CLEC5A, CHI3L1, CXCL8, TM4SF19, CTSH, EHF, IL1B, CMKLR1, CTSL, SLC7A11, NRP1, GPNMB, DLGAP5, CDKN3, FPR1, TLR8, MYOF, CYBB, PTAFR, IGSF6, HLA-DQA2, LAMP3, FPR3, ITGAX, NFKBIA,
S100A8, A2M, GSAP, CLEC6A, HP, SPP1, HFE, CDCA3, AFDN, ME1, LRRK2, SLC16A6, CX3CR1, ICAM1, CAMSAP2, CCL3L3, ENPP2, RASSF4, B3GNT6, CPM, HLA-DQA1, MMP14, KYNU, KIF23, CCR1,
CDCA2, TNFRSF9, SERPINB9, CCL4, IGLON5, PRSS2, NID1, KMO, NFE2L3, TOP2A, EMP1, CLEC4E, PPBP, MKI67, COXFA4L3, IGBP1P1, ITGAM, CENPF, CCNF, CD226, NUSAP1, CD1E, CD163, TCN1, SLC41A2,
ASPM, GAS2L3, KIF18A, CKAP2L, FCER1G, PLBD1, LACC1, CLEC4A, LGALS3, CLEC7A, PRLHR, ACR, SPC25, RGL1, UBE2C, KDM7A, CLDN1, HYMAI, NDRG2, KCNK10, CD4, MB21D2, KIF14, PBK, ARHGAP11A,
CASP1, GHRL, S100A9, TMEM176A, PDE4DIP, PRR11, SGO1, NDC80, RUMY2, OPTN, LILRB3, CCR2, SNORA32, DND1, CASP5, LPAR3, TLR2, LGALS2, RASGEF1B, S100A12, CTSB, PARM1, SOX8, KITLG, CD9,
DGKH, CCL24, SLAMF7, IL13RA1, HBB, C3, CD80, RRM2, IL6ST, SLC1A3, PLA2G4C, KPNA2, SLC15A3, ESCO2, SOD2, SKIL, MS4A7, CD1C, FMNL3, H3C8, PEA15, FGR, PIMREG, ANLN, NCF2,
PDCD1LG2, HEG1, UBE2T, TPX2, HPSE, PTTG1, ANP32E, NETO2, HLA-DRB1, TMEM178A, CCNB2, GGT5, ESPL1, PARD6A, CYP1B1, FUCA1, MYO1E, GCNT2, AURKB, PLPP1, SNORD80, SPRED1, PTPN12, DCANP1, DEPDC1B,
KIFC1, CLEC10A, SAA2, FBXO5, ANXA2, CARD16, ANKRD40CL, HLA-DQB1, CENPA, FCN1, FMNL2, NQO1, MCEMP1, CRIM1, CHRNA6, DOCK4, UBE2D1, SEMA4A, PRKCA, BPI, HJURP, DUSP2, FOXO3, DNLZ, ABHD17A,
LIPA, TIFAB, NCAPG, P2RX7, MIR155HG, DPYSL2, VCAM1, RAB23, TGFBI, FCGR1CP, TMEM176B, CDCA8, COL9A3, DBF4, HIP1, TTK, UBE2F, H2BC4, OR10H1, LPAR1, GALNT5, SH3BP5, AOAH, SUPT20HL1, SUPT20HL2,
CCNA2, HCK, GTSE1, MYL7, CSRP2, S100A10, USP8, GALNT1, H2AC15, LPL, GNRHR2, CCDC85B, HTR6, APOBEC3B, ANXA3, CYP2D6, SNORD27, TXNL4A, KRTAP21-1, LILRB4, CLOCK, AIFM3, SPACA6, EPHB4, RAB31,
FAM182B, ACVR2A, TPK1, OR5B21, RNF19B, LACTB, OMP, SPAG5, CENPL, TEKTIP1, WNT10B, KIF20B, H2BC7, RBM7, ANKRD13B, GLRX, MMP19, CSF1R, MINDY1, MS4A6A, IRF4, NFKB2, TXN, IL4I1, AHNAK,
KIF2C, DUSP8, SLC2A6, SNORD79, FANK1, HLA-DRA, ADIG, SERPINF1, KRTAP10-11, MCOLN2, CD58, PXDC1, SPDL1, SNORD96B, NMRK1, ARMC12, B3GALT4, SNORD58A, OSBPL11, FOXG1, SNX10, FXYD1, ATP23, CKAP2, HTATIP2,
ASGR2, S100A4, COL8A1, GDF7, EBAG9, MLN, SKA3, OCLM, PITX2, BCL2A1, GPC4, C2CD4C, TANK, SNORD60, AMN, MTHFS, RACGAP1, GAS5, DCTN6, AURKA, PIR, CXCL16, CSTB, GDF11, C1QTNF12,
LILRB1, HYCC1, SSTR3, NFIA, HYLS1, SIRPA, CCRL2, DAPP1, SNX21, SMPDL3A, SPNS2, SMOX, HMMR, AQP2, CD180, H2AC17, NR6A1, PIP4K2A, P2RY10, TRAF3, FCGR2A, TMEM82, LCN6, GRB7, C10orf95,
EFNA2, DIAPH2, ETV5, ROR2, SYNDIG1, KRT79, HNF1A, KIF4B, IFNL3, RHPN1-AS1, ATF7IP2, PDCL3, QNG1, LILRA6, MS4A4A, MPPED1, TMEM71, DYNC2I2, HES4, KRTCAP3, TRIM31, RHPN2, NPFFR1, FSD1L, SIAH3,
IGFALS, TFEC, GJC2, GJD2, IL2RG, CITED1, CCS, ITGA6, ARMC1, SLFN12L, CKAP5, C1QL4, CTNND1, FAM114A1, KNL1, GRIN2D, CEP55, MYO1D, H2BC3, NAMPT, CHADL, EPB41L2, BARHL1, COMTD1, SLC35G6,
DOHH, SACK1G, TMEM121, NLN, RNF144B, E2F8, ATP6V1A, RPF2, DCPH1, ELFN1, SORT1, MELK, TLR6, SPRN, S1PR3, GIPR, CD40, IKBKE, BCL11B, OXT, SHTN1, CDC25C, TNFSF10, PTPN13, BDKRB2,
ROBO4, RAB21, CCL5, CAPRIN2, TUSC2, TMEM154, FKBP14, ATOH8, TNIP3, CD86, CXorf65, C3AR1, ACP5, LRP12, ALDH2, ACKR5, GPR183, RPA4, TMEM198, CYP27A1, CLRN2, SMTNL2, SNORD28, ALCAM, ST3GAL1,
TMEM86B, DUSP9, KLHL27, GPSM2, BCAP29, COL6A3, NUF2, DARS2, NAT16, C2CD4B, NCALD, GRAP, CD83, SNORD47, AVP, RBM47, DNAJC15, IFIH1, CSF1, DAB2, TGFBR3, ANKRD53, CALM2, SLC10A6, TMTC2
